CRCGN016_MCF10A.TP53.M_24H:L09
Homo sapiens, Harmonizome dataset Carcinogenome Chemical Perturbation Carcinogenicity Signatures

fd & c blue no. 2 11.09 um perturbation at 24 h in MCF10A.TP53.M (Carcinogenome)

Set type: small molecule perturbation
Association: gene-small molecule perturbation associations by differential expression of gene following small molecule perturbation
Measurement: gene expression by L1000 assay

Increased expression (20):
- EDEM1 (ER degradation enhancing alpha-mannosidase like protein 1)
- TIMM22 (translocase of inner mitochondrial membrane 22)
- DDX42 (DEAD-box helicase 42)
- CRELD2 (CRELD disulfide isomerase 2)
- SNAP25 (synaptosome associated protein 25)
- CLNS1A (chloride nucleotide-sensitive channel 1A)
- GNAI1 (G protein subunit alpha i1)
- ABCC5 (ATP binding cassette subfamily C member 5)
- DENND1B (DENN domain containing 1B)
- SMIM40 (small integral membrane protein 40)
- UVRAG (UV radiation resistance associated)
- EMSY (EMSY transcriptional repressor, BRCA2 interacting)
- ALG8 (ALG8 alpha-1,3-glucosyltransferase)
- VSNL1 (visinin like 1)
- BDH1 (3-hydroxybutyrate dehydrogenase 1)
- PLXNB2 (plexin B2)
- NARS2 (asparaginyl-tRNA synthetase 2, mitochondrial)
- RSF1 (remodeling and spacing factor 1)
- RBM41 (RNA binding motif protein 41)
- SH3GL2 (SH3 domain containing GRB2 like 2, endophilin A1)

Decreased expression (15):
- GOLT1B (golgi transport 1B)
- TEX10 (testis expressed 10)
- MT1X (metallothionein 1X)
- CHMP4B (charged multivesicular body protein 4B)
- KRT14 (keratin 14)
- G3BP1 (G3BP stress granule assembly factor 1)
- PSIP1 (PC4 and SRSF1 interacting protein 1)
- PCCB (propionyl-CoA carboxylase subunit beta)
- ITFG1 (integrin alpha FG-GAP repeat containing 1)
- THAP11 (THAP domain containing 11)
- CAB39 (calcium binding protein 39)
- TRAPPC3 (trafficking protein particle complex subunit 3)
- INTS13 (integrator complex subunit 13)
- TP53 (tumor protein p53)
- SRFBP1 (serum response factor binding protein 1)
